Organism: Homo sapiens
Source: Enrichr library RummaGEO DrugPerturbations 2025
Set type: genes differentially expressed after treatment with a drug or compound
Resource: https://rummageo.com/

Up-regulated or higher (984):
ABCC5, ABCD3, ABCG1, ACAA2, ACAD8, ACER2, ACSF2, ACVR1, ADAM15, ADAMTSL4, ADARB1, ADARB2, ADCY1, ADCY5, ADGRB2, ADGRF3, ADGRV1, ADIRF, ADRA2C, AGXT, AHR, AIDA, ALDH2, ALDH7A1, ALKBH5,
ALOX12B, AMPD1, AMY2B, ANKRD1, ANKRD29, ANTXR1, AOC3, AP3S2, AP5Z1, APBB1, APBB3, APH1A, APLP1, APOLD1, AREL1, ARFGAP1, ARHGAP29, ARHGAP4, ARHGAP5, ARMH4, ARR3, ARRDC3, ARRDC4, ASAP2, ASB7,
ASH1L, ASNS, ASPH, ATF3, ATG12, ATG4B, ATP1B1, ATP2B1, ATP2B4, ATP6AP1, ATP6AP2, ATP6V0A1, ATP6V1C2, ATRAID, ATRN, ATXN1, AVIL, AZIN2, BAHD1, BAMBI, BBC3, BBLN, BEX2, BIRC2, BLOC1S4,
BMERB1, BOLA1, BRD3OS, BSDC1, BSN, BTG2, BTLA, BUB1B-PAK6, C12orf75, C12orf76, C1GALT1C1L, C2orf68, C8orf89, CACNA2D2, CAMK1D, CAMK2N1, CAMSAP2, CAMSAP3, CAP1, CBL, CBX8, CCDC120, CCDC121, CCDC28B, CCDC39,
CCDC80, CCDC87, CCDC93, CCN2, CCN3, CCNG1, CCNL1, CCNL2, CD59, CD99L2, CDH19, CDK16, CDKL5, CDKN1B, CDON, CDPF1, CENATAC, CEND1, CEP350, CEP85L, CETN2, CFAP43, CGRRF1, CHCHD7, CHMP1B,
CHMP5, CHN1, CHPF2, CHRDL1, CHST15, CHST2, CHTOP, CIART, CIRBP, CITED2, CKS1B, CLDND1, CLIC4, CLIP2, CNNM2, CNNM4, CNST, CNTN5, COL22A1, COL5A1, COLEC11, COLEC12, COLQ, COX6C, CPE,
CPEB4, CPLX4, CPM, CPT1C, CPT2, CREBRF, CREBZF, CRELD1, CRIM1, CRY2, CRYGS, CSNK1D, CSNK1G1, CSRNP1, CSRNP2, CST3, CTSF, CTSK, CTTNBP2NL, CYP1A1, CYP26B1, CYP2C9, CYTH3, DAPK2, DCST2,
DDIT3, DDIT4, DDOST, DDX39B, DENND1B, DENND2B, DENND4C, DGUOK, DIPK2B, DMBX1, DMTF1, DNAAF3, DNAH10, DNAH17, DNAH2, DNAI4, DNAJB4, DNAJC27, DNAJC6, DNHD1, DNM3, DNMT3L, DOK4, DPYS, DPYSL3,
DRC1, DRP2, DSTYK, DUSP15, DYRK3, DZIP3, EAF1, ECM1, EFNA1, EFNB1, EFNB2, EFR3B, EGFL7, EGLN3, EGR1, EID2B, EIF1, EIF2B4, ELAC1, ELAPOR1, ELF3, ELMOD3, EMC1, ENDOV, ENO2,
EPAS1, EPB41L2, EPB41L5, EPHB2, EPHB3, EPM2AIP1, EPOR, ERGIC3, ERMARD, ERO1B, ERRFI1, ETNK2, ETV3, EXOC1, EXOC8, FAM120AOS, FAM149B1, FAM168A, FAM170A, FAM209B, FAM20C, FAM229A, FBH1, FBLN1, FBLN2,
FBXL16, FBXL2, FBXO15, FBXO2, FBXO22, FBXO3, FBXO38, FBXO42, FBXO44, FDXR, FHIP1B, FKBP9, FLACC1, FLCN, FLNA, FNBP1, FNIP1, FOS, FOXI3, FOXN2, FOXO3, FUCA1, FUNDC2, FUT8, FYN,
GABRA3, GAD2, GADD45A, GAGE12F, GALNT10, GALNT15, GAS6, GASK1B, GATAD2B, GCLM, GDAP1, GDE1, GDI1, GDPD5, GFPT2, GGCX, GKN1, GLIS2, GLUL, GLYAT, GM2A, GNAI2, GNAO1, GNG4, GPATCH2L,
GPBP1L1, GPCPD1, GPN2, GPR137, GPR137B, GPR173, GRB10, GRIN2D, GRN, GSK3B, GSPT2, GSTM2, GSTM3, GSTO2, GTF2B, H1-0, H1-4, H2AC11, H2AC21, H2AC4, H2BC21, H2BC26, H2BC4, H2BC5, H3-3B,
H3C7, H4C15, HADHA, HADHB, HAUS3, HCLS1, HDAC1, HDAC5, HEATR5B, HECTD4, HELQ, HERPUD1, HFE, HHATL, HINFP, HIPK1, HMG20A, HMGCL, HNRNPH2, HOXA13, HOXC13, HP1BP3, HRNR, HSD17B4, HSP90B1,
HSPA13, HSPA5, HTRA1, ICAM5, ID1, ID2, ID3, ID4, IDS, IFNA5, IFNGR1, IFT172, IGFBP2, IGFBP3, IGIP, IGSF8, IL13RA1, IL3RA, INKA2, INPP5B, INSIG2, INTS2, IP6K1, IP6K2, IRF6,
ITGA1, ITLN2, ITPRID2, JUN, KANSL1, KCND1, KCNG1, KCNIP3, KCNK1, KCTD3, KDM3A, KDM5A, KDM5B, KDM6A, KHDC4, KHNYN, KIAA0232, KIAA2013, KIDINS220, KIF3B, KISS1, KLF10, KLF13, KLF9, KLHDC2,
KLHL12, KLHL15, KLHL28, KRCC1, KRT12, L3MBTL1, LAGE3, LAMB1, LAPTM4A, LAPTM4B, LATS2, LDLRAD4, LDOC1, LEAP2, LEFTY1, LEPROT, LGALS3BP, LGALS8, LGR4, LIFR, LIN7A, LLGL1, LMNB2, LMO4, LPL,
LRATD1, LRP6, LRPAP1, LRRC39, LRRN1, LRRN2, LSAMP, LSMEM1, LTBP1, LYPD6B, LYRM9, LYSMD4, LYST, MAD2L2, MAFG, MAGEA12, MAGI1, MANF, MAP1LC3B, MAP3K21, MAP4K3, MAPKAPK2, MAPKBP1, MAPRE2, MAPRE3,
MARK1, MARK3, MASP2, MAST4, MAT2A, MATK, MBIP, MCC, MCFD2, MCL1, MCRIP1, MCUB, MDM2, MECOM, MECP2, MED13, MED19, MED23, MED28, MEF2D, MEGF8, MERTK, METRN, MEX3C, MFAP3,
MFSD6, MGAM2, MGAT4A, MICOS10, MIER1, MIS12, MKNK1, MKRN3, MMRN1, MMRN2, MOB1A, MOB3C, MOSPD2, MPV17, MRC2, MRNIP, MRTFA, MS4A13, MSTN, MTCL3, MTFR1L, MTHFR, MTMR3, MTRF1L, MXD1,
MYCBP2, MYL12A, MYO1D, N4BP2L1, NADSYN1, NANOS2, NAP1L2, NAP1L3, NATD1, NBAS, NBPF10, NBPF12, NCAM1, NCKAP5L, NCOA4, NDEL1, NDN, NDST2, NDUFA1, NECAP2, NECTIN3, NEDD9, NEFL, NEK7, NENF,
NFASC, NFE2L3, NFKBIZ, NFRKB, NHS, NIT1, NKTR, NLGN2, NLGN4X, NLRP2B, NMD3, NOVA2, NPC1, NPHP3, NPRL3, NQO1, NR1D1, NR1D2, NRSN2, NSG2, NUDT19, NUTM2B, NUTM2E, NXF1, NXN,
OAT, OAZ2, OBSL1, ODF2L, OPTN, OR2L13, OR6B1, OSER1, OSGIN1, OTUD3, OVOL1, P3H3, P4HTM, PABPC5, PAN3, PAPSS2, PAX1, PBX1, PCK2, PCSK1N, PDE4DIP, PDIA4, PDZD4, PEG10, PELI1,
PER2, PER3, PEX5L, PGBD1, PGM1, PHF10, PHLDB2, PHPT1, PHYH, PIANP, PIAS1, PIGZ, PIK3R3, PILRB, PIM2, PIP5K1A, PKIA, PLA2G2A, PLAAT3, PLAGL1, PLCXD2, PLEKHA6, PLEKHB1, PLEKHD1, PLGLB1,
PLGLB2, PLIN2, PLPPR1, PLXNA3, PNRC1, PNRC2, POFUT2, POGZ, POLR2C, PORCN, PPDPF, PPM1D, PPM1M, PPP1R21, PPP2R5B, PRAC1, PRAF2, PRAMEF12, PRDM2, PREX1, PRKAB2, PRKD2, PRNP, PRPF39, PRR18,
PSME1, PTBP2, PTEN, PTPN12, PTPRN2, PUM2, PXK, RAB30, RAB39B, RAD54L2, RALGAPA2, RALGPS1, RAP1A, RAPSN, RASGRF2, RBM11, RBM14-RBM4, RBM15, RBM4, RECK, REEP1, REEP2, RETSAT, REV3L, RFX3,
RGL3, RGS11, RGS17, RGS5, RGS6, RHBDD2, RHCE, RHOB, RHOXF1, RIBC2, RIC3, RICTOR, RIMKLA, RIMS1, RIMS3, RIOK2, RIOK3, RLF, RMND5A, RMND5B, RNASE3, RNASEH2C, RND3, RNF103, RNF123,
RNF128, RNF146, RNF181, RNF19A, RNPC3, RPIA, RPL15, RPL22, RPL36A-HNRNPH2, RPLP1, RPS12, RPS20, RPSA2, RRAGC, RSPO4, RSRP1, RTL5, RTL8C, RTN4RL1, RYBP, SALL2, SAMD8, SAMSN1, SAXO2, SC5D,
SCAND3, SCPEP1, SDC2, SDE2, SDF2, SEC22A, SEC31B, SEL1L, SELENOK, SELENON, SEMA3F, SERINC1, SERPINH1, SERPINI1, SESN2, SESN3, SESTD1, SETD2, SF3B6, SFRP1, SFTPA2, SGCB, SGCE, SGK3, SH3TC2,
SIK2, SIKE1, SIPA1L2, SIRAL1, SLC18A2, SLC1A1, SLC1A4, SLC22A17, SLC23A1, SLC25A36, SLC25A44, SLC26A6, SLC30A1, SLC30A3, SLC35D1, SLC35F6, SLC39A14, SLC3A2, SLC4A8, SLC9A1, SLFN13, SLFN5, SLPI, SMAD3, SMARCD3,
SMIM10L2B, SNAPC3, SNIP1, SNRK, SNRNP27, SOCS4, SORCS2, SORL1, SOX2, SPINT1, SPON1, SPTAN1, SPTY2D1, SQSTM1, SRGAP2, SRR, SRSF11, SRXN1, SSBP3, SSR4, ST3GAL5, STAC, STBD1, STIMATE, STK35,
STK4, STX16, STX5, STXBP5, SUCLG1, SULF2, SULT4A1, SUPT7L, SUSD4, SUSD6, SZT2, TAB2, TAF7, TAF9, TAF9B, TARDBP, TAS2R7, TBC1D13, TBC1D20, TBX20, TCEA2, TECTA, TEF, TENM2, TENT5A,
TENT5C, TESK2, TEX22, TF, TFE3, TG, TGFA, TGFBR3, TGOLN2, THNSL2, TIAM2, TIGAR, TIMM17A, TIMM29, TIPARP, TLCD4, TLE4, TLL1, TM2D3, TMED4, TMED7-TICAM2, TMEM106B, TMEM127, TMEM128, TMEM132A,
TMEM167B, TMEM183A, TMEM184B, TMEM185A, TMEM38A, TMEM38B, TMEM59, TMEM59L, TMSB10, TMSB15C, TMSB4X, TMTC3, TNFAIP2, TNFRSF10D, TNFRSF12A, TNIK, TNKS, TNNC1, TOGARAM1, TOR1B, TP53I3, TP53INP1, TP53INP2, TPBG, TPGS1,
TPPP, TPTE2, TRIB2, TRIM23, TRIM32, TRIM4, TRIM43, TRIM43B, TRIM45, TRIM49B, TRPC1, TRPC5OS, TSC22D1, TSHZ3, TSNAX, TSPAN7, TSPEAR, TSPYL4, TTC13, TTC21A, TTC32, TTC34, TTLL11, TUBA1A, TUBE1,
TUBG2, TUSC2, TWSG1, TXNIP, TXNRD1, UBAP1L, UBR4, UQCRH, USP11, USP19, USP20, USP4, USP45, USP47, USP49, USP9X, VAMP1, VAMP2, VEZF1, VGLL4, VHL, VIRMA, VPS11, VPS39, VTA1,
VWA5B1, VWCE, WBP1, WDCP, WDR11, WDR17, WDR26, WDR47, WDR88, WDTC1, WFIKKN2, WLS, WNT5A, XAGE1A, XDH, XPC, XPO1, XPR1, YBX2, YIPF4, YKT6, YTHDF2, ZBED6, ZBED8L, ZBTB11,
ZBTB18, ZBTB21, ZBTB33, ZBTB34, ZBTB43, ZBTB48, ZBTB5, ZC3H11A, ZC3H6, ZC4H2, ZDBF2, ZDHHC19, ZFAND5, ZFP36, ZFTA, ZFTRAF1, ZFYVE1, ZFYVE27, ZIM3, ZKSCAN1, ZKSCAN2, ZKSCAN5, ZMAT1, ZMAT3, ZMYM1,
ZNF117, ZNF12, ZNF17, ZNF185, ZNF211, ZNF250, ZNF281, ZNF292, ZNF302, ZNF419, ZNF425, ZNF44, ZNF445, ZNF496, ZNF510, ZNF513, ZNF514, ZNF517, ZNF540, ZNF558, ZNF596, ZNF629, ZNF654, ZNF687, ZNF703,
ZNF707, ZNF77, ZNF79, ZNF791, ZNF81, ZSCAN18, ZSCAN20, ZSWIM8, ZYG11B

Down-regulated or lower (1700):
MICALL1, KNOP1, MALL, BRCA2, RPL6, NIPSNAP1, USP5, TANC1, BUB1B, CENPE, ALYREF, LENG9, FBXO25, GHR, ARHGAP6, INTS6, TCP1, DHX9, AP1S1, PPFIA2, IMP4, MACROH2A1, INSIG1, CDC45, PLK2,
PRNP, COQ7, ZDHHC5, MTR, INTS10, AGAP3, SERP1, MMACHC, ZDHHC9, RBM43, HAGHL, TARBP2, SKAP2, SYNJ2BP, PPARGC1B, FARSA, CCDC86, PFKP, LSM12, NXPE3, TMEM268, BARD1, TMEM120B, SAP30, DNPH1,
EIF3B, NLE1, BMS1, THBS1, LMNB1, DNAJA1, MATR3, VCY1B, ZNF677, RNASEH1, NUCKS1, IDH1, MED12, DGKH, TFAP4, ADSL, BBX, NCBP1, ZNF274, IAPP, WDR3, PUM3, GK5, ZNF532, HNRNPD,
ANKS6, ADGRG6, TOPBP1, CCDC85B, KIF24, SMARCB1, PDGFB, RDH13, SAXO6, LNPEP, ALDH16A1, TMEM141, RPP21, GPRIN2, TCERG1, MAPK8IP2, NCLN, SCNN1A, EPS15, ACP2, ATAD2, ADGRA3, SHISA5, DDTL, GPNMB,
RASSF3, AKR1B10, BANF1, ARHGEF16, VKORC1L1, FYRD1, ARSG, TJP1, NIPAL3, ZNF618, POLR3D, CLPB, STAMBPL1, MRPL39, SLC71A2, MFSD12, SKIC2, PSD3, DSC3, KCTD15, PHF3, TEDC1, DIAPH1, HIVEP1, PLA2G12A,
SLC10A7, ESYT1, TMEM263, LANCL2, REEP6, SORD, WDR12, SMARCD2, NTAN1, CDC25A, CTSL, BLVRB, SSU72, IPO4, ZNF33B, PDCD11, NT5C3B, TMTC4, ALS2CL, UTP11, TRIP12, LACTB2, NOL6, RACGAP1, TONSL,
URB1, CCDC43, TRUB2, MARK2, ALG3, MARVELD1, RFC2, MRPS30, HOOK2, PUF60, PSMB7, USP7, BTG3, PROB1, DHX16, COBLL1, TMTC2, KIF5C, PFN2, AP2A1, DDAH1, SLCO4A1, CISD3, SOAT2, B3GLCT,
G3BP2, ZBTB42, EHHADH, CHRAC1, ATP8B1, SNRPF, AP1AR, NME1, PRMT5, FBXO5, CKB, SREBF2, ZFHX3, FGFR3, PARP10, AHSA1, ELMOD2, RUSC1, CMTM4, OPA3, CFAP298, MRPS27, ATMIN, CUL4A, ABHD2,
MRPL30, MOGAT2, LNX1, ZNF385B, MRPS34, RBBP8, OLA1, GLYATL1, HELLS, SLC25A37, ARPC3, THOP1, UNK, POLR3H, TENM1, CTRB2, RTRAF, ZNF239, SAP18, NETO2, YTHDC2, MRPS18B, CDK2, ZC3HAV1, DEPDC1,
SBNO2, CNOT11, ADAR, EXO5, DHTKD1, BRCA1, NANS, SUDS3, ZMYND8, HSD17B4, TAF5, KBTBD11, MRPS35, HSD11B2, MIX23, COL4A5, KLHL36, PFAS, ESRP1, SLAIN1, ABLIM1, MARVELD3, PSD4, TTC39A, SYT4,
CIAO3, ACOT2, SMC5, ACBD5, CCT3, DMAC2, UBIAD1, HJURP, PWP2, PAK1IP1, SERPINB6, CCNI, KCNN2, ATP5MC2, BTN3A1, S100A11, VARS1, LDHA, PLXNA1, GSPT1, LARP4, RNF10, CDCA7, DBF4, STYX,
BAZ1A, MCM4, MAP2K6, COG7, FSBP, UFM1, FRY, SLC16A1, SLC25A13, TOX3, FOXK2, PPP5C, SMG5, MAP3K6, KLF15, TUBA1C, ANAPC15, XPOT, CDC123, NUP205, EEF2KMT, STAP2, SPAG5, NUBP2, JMJD8,
UCK2, MTERF4, TRMT10A, NECTIN1, RCC1L, TIMMDC1, DTX3L, SEC24D, MYO5A, GCAT, AKNA, COA4, RAB26, PES1, ELAC2, NFS1, DNAJC13, NIPAL2, ELOVL7, SMARCA5, GNMT, NAE1, PLCXD1, TBC1D4, TSR1,
JAG1, ZWINT, SLC27A3, STK24, SPG11, PMPCA, SDAD1, NOL12, PTPN11, POTEF, CHORDC1, CARHSP1, TDG, MRPS24, OGFOD3, RASEF, ENOPH1, MGLL, CTCF, TRRAP, ZNF300, PTGES3, MTARC1, CALD1, SLC33A1,
PPP1R14C, ACP3, NT5DC3, TPX2, ERBIN, FBL, DCAF1, CLIC1, TMED8, TGIF2, FEN1, BLTP2, MYCBP2, EXOSC6, NUSAP1, TCF7L1, C5orf24, KRT73, PTK7, RAP1GAP2, PROM2, SLC39A10, ARID2, PRKAA1, SLPI,
OMA1, ZG16B, GGT1, TBL1X, SEL1L3, PIGM, SF3B3, SEMA4A, NPIPB13, ARHGEF12, SRC, UBE2E2, TTR, NOL7, GAGE13, ARL5A, IL17RB, PGAM5, PARP9, DBT, APEH, MFHAS1, FAHD1, FKBP4, MALT1,
NAP1L1, CAB39L, STEAP2, PPA1, PTGFRN, KCNH8, YBX3, STARD13, INTS13, PPFIBP2, LRRTM3, NDUFS8, PDLIM1, USP18, CHFR, TP53, GDNF, IMPDH1, MTMR2, MMS19, DOT1L, SLC25A4, NKX3-1, NFIB, ACOT13,
USP9Y, FECH, STAG2, METAP1, RAB29, GNPDA1, ZCRB1, PQBP1, MUSK, SYBU, LRIG1, DHODH, XPO6, RPS6KB2, ZNF883, PHB2, FDX2, MAOA, WDR76, CCDC91, KRT2, FOXP1, ZNF324B, TELO2, IFT81,
PMPCB, ALG5, SLC7A2, PXDN, IGF1R, GJB1, SAE1, FAM174C, MYC, TPMT, FANCG, ECPAS, GMDS, STEAP3, REEP5, MCCC1, RAD51, HSPE1, CLDN12, DAZAP1, IDH2, SNUPN, GABPB1, DSG2, COQ8A,
NR2F6, DST, TRIM69, UFC1, SKA3, MRPS25, NOP58, URI1, FAM13A, RAB3D, PDCL3, PRR15L, SMPD4, IFRD2, STK39, NLRP2, VEZT, ENTPD7, METAP1D, GGPS1, GSTZ1, ESCO1, LONP2, NIPSNAP2, SPATA13,
UBA2, ZNF585B, PGM2, PLA2G4F, PPFIBP1, ADGRG1, SULT1A1, LTF, TRIM5, GLMP, ICMT, KLHL42, RAD51D, UTRN, CCZ1B, REX1BD, ATP2C1, TRIM27, PCDHB11, ZNF367, CCND1, ZNF518A, AIF1L, HMG20B, ARFGAP3,
KHDRBS1, KIF20A, SLC39A6, MORF4L2, LRRC45, TMT1A, DHRS7, CBR1, UBE2I, NUP210, PDS5A, CLSPN, H2BC11, CFAP97, PEX26, GRWD1, FKBP3, ARHGAP10, LRRC59, BCKDK, PLK1, MAGEF1, RAB3B, AIMP2, MRPL12,
DBNDD1, EIF3E, NETO1, CELSR1, SF3A3, MRPL32, IFT57, ZNF793, LRIF1, MAPKAPK5, MRPL40, OSBPL5, METTL5, ATF5, RBM41, ZNHIT6, WDR43, RFXAP, IQCB1, AKAP5, BANK1, RFC4, RFFL, EIF2A, NHERF2,
MAPK13, GTPBP10, KATNB1, NEK6, MTFR1, CCDC6, L2HGDH, FAM162A, SCAMP4, NOL11, VMP1, MRPS9, MCM3, TARS2, AKAP11, USO1, ASMTL, RPL22L1, PTRH2, ANK3, UBE2L3, IPO8, KRT18, ACOD1, PARP4,
SLC7A8, PRRG4, MTMR9, CAPRIN1, PRKCI, MYDGF, MTHFD1, DCAF6, NELFCD, RBL1, UTP20, TRIM56, ERVK3-1, TUBA1B, GADD45GIP1, DDX46, TBC1D9, KAT2A, DNM1L, HES4, PITRM1, UCHL5, WDR62, NCAPD2, GRSF1,
TBL1XR1, CRCP, AGFG2, CEP83, ITPKB, TSKU, SLC45A3, LONRF1, MIPOL1, GART, PRKCH, CFAP69, MCRS1, RBM19, SF3A1, VPS35, EPN3, ADAM9, TDP1, DDX55, NUFIP2, RREB1, UAP1, FAM120A, SETD6,
DOHH, ADNP, BTAF1, ELL2, ARHGAP26, ZNF850, SLC25A22, CA12, HOXC6, GOT2, ERC2, APMAP, CACYBP, MAPKAPK3, TMEM134, POLA1, NAALADL2, U2AF1, YY1, DDX54, R3HDM4, FIGNL1, HPRT1, POLE, RPS4Y1,
AGO2, SMAGP, ABCB6, TPT1, ZNF76, ASPHD1, LMAN1, LSM4, NF2, USP13, CRYBG1, ISYNA1, NPIPB5, GREB1, PI4K2B, COPS6, RDH11, MCUR1, TMX2, PRPF8, ST3GAL1, OSBPL8, GRID1, ZNF664, AGPAT3,
LSG1, CLN5, RFX5, PDHX, BOP1, L3MBTL2, TXNRD2, SQLE, CCNH, PPFIA3, RBM12, TTF2, LARP7, UBE2M, FAM171A1, ZNF85, RECQL4, ABHD14B, SPIDR, UTP25, KCTD20, AKT1, FKBP11, SMARCC1, MPST,
CFDP1, CCND3, MCM10, PABPC4, TOMM40, ZNF813, RNASEH2A, MYO6, HCN2, CAPN15, GALK2, STK11, LRSAM1, TDP2, TFAM, CHDH, PSMD7, FAM114A1, TIMELESS, BTBD1, NDUFS2, MYD88, PWP1, PRPS1L1, EFNA5,
LYAR, B4GALT1, ZNF66, APOL2, RALB, SENP1, REPS1, DNAJC19, CRISP3, PDIA5, DMAC1, TIMM23, CD320, TMEM97, DCPS, ZNF737, PGAP6, ERGIC2, DHCR7, NADK2, PARP12, RBM47, SLC25A15, MRTO4, BDH1,
SYT7, GINS3, ANKRD17, SNU13, SH3D19, FBXL17, PAWR, TRAF3, PNPO, DRC9, RAI1, CHAMP1, PABIR2, MMP16, NUP88, ACACA, TIMM13, MMP1, ABCC4, LPP, GUCY1A1, MRPS5, NHP2, LARS1, DNASE2B,
NUTF2, ORC5, TPD52L1, PLPP1, SLC25A10, ZBED1, BICD1, NLN, GANAB, LIMS1, AGL, MARCKS, DIMT1, TTLL12, TPD52, KDM4B, BTN3A3, PIK3CB, SENP3, FYCO1, CHD4, KLHDC4, TNFRSF10A, UBR7, RASA3,
CYP51A1, ZNF33A, HNRNPF, PYCR1, ZPLD1, VPS52, UQCRC2, BRI3BP, KDM5D, JADE2, CDC6, ARHGAP18, IL1R1, ZNF485, CLCC1, MRPL15, DKC1, CHTF18, HECTD1, TTC27, SSNA1, PRMT6, DCAF16, MLEC, RRP12,
GUF1, USP48, ARTN, FOXRED2, TLK1, CLSTN1, PHB1, ESYT2, NCAPD3, UCHL3, MCCC2, ELK4, CS, ARID5A, POP7, SPRYD4, HOMER2, FERMT1, DHFR, DUSP16, PRMT1, GMPS, TSLIG3B, ANLN, BLOC1S6,
PEBP1, COPZ1, CSRP1, CLCN4, NOSTRIN, EPHX4, SLC35F2, FADS2, PTGR1, SLC16A14, MCM6, CDV3, DNMT1, PKN1, ZNRD2, CAPN2, COA7, ARG2, TRPM8, LPAR2, TIMM21, KMT5A, WSB2, NEDD1, AGTRAP,
AHNAK, AKT2, PSME3IP1, PHACTR2, ARF3, TCF7L2, YWHAH, ARHGAP21, RAB11FIP1, MPZL1, MIS18BP1, SLC12A8, TSLIG3C, MTREX, USP24, MGST2, DPP3, TCF19, TOMM70, MCM3AP, MYH13, ZCCHC10, CLEC11A, GTPBP1, LMLN,
TRIO, RHOV, HDHD5, CDCP1, ACAD9, SND1, ARFGEF3, PDE10A, ELP6, POLR1A, PTPRS, ZNF738, PHKB, DNAAF5, LDLRAD3, PSMD3, ZNF583, CENPX, DESI2, DIAPH3, PRDM4, ARHGEF26, LSM14A, FAM8A1, NAPG,
SLC2A12, SLC11A2, ASF1B, DCTD, SMAD6, NCAPH, NUP93, DUS3L, MPV17L, MEX3D, JPT2, TATDN3, SUB1, ERGIC1, PKP3, LMBR1, UBQLN4, OTULINL, GNL3, PTDSS1, RRP1B, BRIX1, UBXN8, REXO2, ALDH1B1,
PEX10, SLC30A9, SCD, SPART, NUDT8, TMEM164, NDRG1, GUCD1, NAGA, GAMT, OAF, DARS2, NT5C2, EGFR, NOL3, MRPL43, TMEM45B, RACK1, PLEKHJ1, NSMAF, IQGAP2, KIFC1, MAPK6, PDCD4, ALG1,
KICS2, TMPRSS2, SLC61A1, TRIM38, CLCN3, ADAMTS20, YDJC, DPP9, PTBP1, YARS2, POLR3E, HILPDA, ATG9A, GDPD1, YIF1B, AIFM1, VWA8, SPC24, WDHD1, ERBB3, MFN2, DNASE1L1, USP32, CCDC57, GALC,
SEPTIN11, SLC39A3, SFXN3, ARF1, LETM1, GPD1L, MAK16, CERS4, CSTB, TMUB1, ELP3, BLMH, NBEAL2, IMPDH2, LDHB, SACK1F, GTF3C6, TBCD, TTC7B, METTL1, NRIP1, ASRGL1, SACS, WWP2, EHD4,
RNASET2, REPS2, QSOX2, TXN2, MPDU1, ACOT9, ZNF146, SEC14L3, CLNS1A, TRIM14, TNFAIP8, CTSO, OSBPL3, REEP3, CTSC, DCUN1D5, DNAJA2, XPO5, CHEK1, NQO2, RIMKLB, EPS15L1, SOX8, RFWD3, AADAT,
SHLD2, TRAF7, CDYL2, SFT2D2, SLC38A1, KATNAL1, NAT10, PLEKHH1, CCNF, MID1IP1, IVD, TBC1D16, CPNE2, SIGMAR1, FAM107B, EBNA1BP2, NDUFS7, PLEKHG2, AKAP1, G3BP1, ABHD11, RTL6, SMPD2, GOLGA3, TMPRSS4,
VPS35L, COQ4, GEMIN4, TWNK, ATP11B, WDR55, ZCCHC2, PGRMC1, MRPS7, SLC19A1, NF1, RPS6KC1, ILF3, GFPT1, AARS2, FAR1, ATAD3B, SARS2, MMAB, ANO7, EIF4G2, C2CD2, MCM8, ERP44, SAPCD2,
P2RX4, AFF3, HNRNPM, UTP18, CANT1, HIP1R, ANXA5, TXNDC11, TMEM109, TBC1D1, LRRC20, PDS5B, TCTA, ANKMY1, LARGE2, C6orf132, GGCT, ATAD3A, MRPL34, FOXRED1, KCND3, STUB1, EIF3J, SLC29A2, UHRF1,
BRWD1, PCYT2, EXOSC9, NOP16, CPT1A, PEG3, LYRM7, UBE2J1, BCL2L12, AK8, TTC12, TXNDC15, H2AX, GALNT15, ETFRF1, MANSC1, CCT5, KCNMA1, CSDE1, GTSE1, PYDC1, RB1, PTCD2, IARS1, H2BC12,
TRPV6, BLTP3A, HAT1, MLF2, SSBP1, ZFYVE16, TNPO2, MBNL1, TRPM4, SRPRB, ALDH1A3, PPIF, TIMM8A, NIFK, ALOX15, SLC44A4, CCDC47, HNRNPA1, KARS1, BCAP29, PCID2, YWHAG, VPS37B, ZNF587B, SLC35B2,
ANKRD52, OAS3, PYCR3, RCBTB1, MBOAT7, ADAMTS1, SRPK1, ACY1, EIF4E, SLC25A1, CUL4B, ZHX1, MTHFD1L, MAF, PDE9A, AKAP7, MTDH, CEP41, VPS4A, NDST1, GALP, CAMKK2, ISCA1, IPO5, ANAPC13,
PSMC3, SFXN2, NOCT, THTPA, EEF2K, SRSF2, POLD1, ZFY, NAP1L4, EPHA6, EXOC6, RAPGEF3, TPP2, SPDEF, ABCC1, RANBP3L, EXOC5, TRPM2, PAXIP1, DNAJA3, AFG2A, NAA15, NUP62, PVR, POLK,
GNAQ, SLC9A2, PDXDC1, IMPA2, ASAH1, NOTCH1, NCS1, MED16, DUS1L, GRK2, CEP152, CDK5RAP2, RCC2, CCDC77, TANGO6, MIURF, RFX1, MCM5, ERG, CYB5D1, NUP50, TIMCC, COG3, UBE2Z, LARP4B,
THRB, C1orf116, PTPRM, IPO7, XRCC6, CNOT1, ZBTB37, NSMCE1, SMCO4, LMNB2, ANP32B, ZNF771, BEND4, COX18, GNL3L, DARS1, NFKB1, UBE2R2, TTC6, GTF2A1, HECTD2, PSMG1, DPY19L3, NEIL2, RCN1,
HMGXB3, TNS2, TCOF1, MYO5C, MMS22L, DBI, MTAP, UIMC1, LPCAT1, C6orf136, TRIM68, DDX39A, AFF1, ZNF544, ANKLE2, TMEM165, SRMS, CDK10, SLC37A1, RAB4A, CCDC141, SHMT1, MYBBP1A, MZT2A, PNPT1,
COPS7A, PPM1K, CFLAR, MRPL17, TPM1, PIK3R1, COX14, EFTUD2, TOX4, TRMU, MRPL58, JPT1, SPATS2, CLN3, PTRH1, RPL7L1, BLTP3B, SLC27A4, DENR, AK2, MCM7, ENTPD5, CENPN, STT3A, SFXN4,
ERCC1, GINS1, SLC7A5, SCLT1, EPSTI1, CREB1, EARS2, HERC3, ZNF605, ESRP2, ELL3, RSRC1, SMAD9, CCHCR1, F12, DTL, GAPDH, LEPROTL1, ABCF2, PPM1H, ZBTB10, SELENOP, IL6R, MPHOSPH9, EPB41L4B,
MLXIPL, PDPK1, ARMC6, POMT2, MYO1B, NVL, BAG2, MRPL57, NRN1, DOP1B, MRPL4, RHNO1, SNAPC2, THG1L, MC1R, LRFN1, RBL2, MYBL2, NUP188, LRBA, ARSD, ZBTB16, CMAS, TUBA4A, EIF2AK4,
HAUS5, TRA2B, CTNNA1, FAT1, DTWD2, KNSTRN, GSR, FERRY3, RPS26, GFM2, SLC25A45, UBE2V2, KAZALD1, C9orf152, IQCE, BRPF3, HSPH1, DDX56, IPO11, PBDC1, LRP12, LDLR, ARF6, ACADSB, PUS1,
TXNL1, ATP5PF, TUBG1, MYADM, MIMS2, SLC44A2, PDK3, VDAC1, PRDM15, EMB, NUP98, RBM28, PLAA, CLTB, MRPL18, AKR1A1, IDE, PDCD2, WNT10B, CDK2AP1, GRHL2, MANEAL, PIEZO1, HMMR, COLGALT1,
NFIA, C9orf40, PMEPA1, DENND4A, EIF3M, ODAM, TFPI, PI4KA, SNRNP35, THUMPD1, RABEPK, SLC43A1, CLN8, FNDC3A, RGS3, SH2D4A, HDGF, APEX1, CREB3L4, FKBP5, MB, PLCB4, PLIN3, KIF18B, ATIC,
DLX1, HEATR3, MAFB, PAQR4, PDLIM5, RCC1, TRIM37, NFATC2IP, EIF2S3, NPRL3, ZNF254, TTC3, FAIM, CNDP2, TBC1D30, JAG2, YARS1, PLEKHA5, MRPS2, TMEM123, DHCR24, HNRNPA3, CILK1, ISOC2, SEC23IP,
RBFOX2, PMM2, NXPH4, CCT2, RAB33B, MIOS, LOC112694756, GPD2, HSPA4, TMEM192, RANGAP1, SCARB1, RUVBL1, MBNL2, VIPR1, PHF14, BCL2L13, ADGRE5, CARS2, ALCAM, CDCA3, MARS1, SH3BP2, MCPH1, RSL1D1,
ACSL3, TBL1Y, SRPRA, POLR3B, PPRC1, NSD2, TNFSF13, SRSF9, XYLB, NSUN2, KPNB1, GPS1, ECI2, ZNF511, POT1, NMRAL1, TCF12, ZNF75A, COASY, CCT6A, C1orf21, BAG1, SERBP1, ZDHHC23, LAP3,
U2SURP, QSER1, SWAP70, EHF, RUNX2, SHROOM3, HNRNPAB, SMCHD1, FGD4, ZNF316, CHCHD4, ZNF891, MCTP2, H3C7, ZNF552, SASH1, KIF21A, SLC38A4, DNAJC9, CAAP1, VPS13A, PRIM1, COPS3, SLC1A5, TMBIM1,
JAKMIP1, OTUD6B, MAZ, TMEM135, PCDHB16, NUDT15, KEAP1, C8orf82, WARS2, EPHA3, SCARB2, GPC6, DOCK7, WT1, EXO1, FAM216A, PAPSS1, TYW3, COMT, SCFD2, TAPBP, NDUFB9, SLC29A1, CDC23, HNRNPDL,
ZWILCH, CDK19, CAPNS1, PLPP6, TACC3, GRK6, SLC39A7, KIF22, PSMD8, PDXK, TALDO1, NPNT, SNRPA1, NEDD4L, RHOU, RBMX, TMEM184A, BMPR2, NASP, NOP56, PRR5, USP21, TIMM50, ACLY, CAMKK1,
LARS2, MOCOS, ANAPC7, PRKAR2A, SEMA3C, LTBP4, HDDC3, GCNT2, TMPO, PRRG1, CC2D2A, BICRAL, TYRO3, TYSND1, EIF5AL1, RPF1, COL3A1, HSPD1, FAH, FAM20B, PRKDC, KIAA1143, MIPEP, MCAT, TCF25,
PFDN6, HMBS, RPF2, CLINT1, DPH5, LTBR, CISD2, RRS1, ZNF229, AK4, PDP2, ENTR1, ZNF768, DNAH5, SCAF11, TC2N, UBE2G2, RPE, EMP2, FAM234A, FZD4, GTPBP4, DNAAF2, LRP11, ACKR3,
ARMCX5, SAMD9L, SLC25A11, FOXM1, METTL2B, DNAJC10, N4BP2, EHMT1, TOMM6, MYO19, HIP1, EZH2, DAND5, CADM1, POLD2, RPL14, PITPNB, RWDD2A, NSA2, MRPL37, RANBP1, SRSF7, SETD7, ALDH3B2, GATD3

Gene set: GSE147876,GSE147877 2 V 7 ENZALUTAMIDE HUMAN
Study: GSE147876, GSE147877
